Organism: Homo sapiens
Source: Enrichr library LINCS L1000 Chem Pert Consensus Sigs
Set type: genes differentially expressed after treatment with a drug or compound
Resource: https://maayanlab.cloud/sigcom-lincs/#/Download

Up-regulated or higher (246):
ABCC5, ABLIM1, ADA2, ADCY9, ADGRA3, ADGRG6, ADRB2, AHNAK, AK4, AKR1B10, ALDH1A3, ALDH3A1, ALPK3, AMIGO2, AMOTL2, AP1S2, APBB2, APOBEC3A, ARHGAP32, ATP8B1, AURKB, AUTS2, AZU1, BACH1, BNC2,
CALR, CAP2, CASP10, CASP2, CAV2, CBR3, CDCA4, CHEK1, CHST15, CILP, CITED2, CLEC2B, COL11A1, COL5A1, COL5A2, COL8A1, CRABP2, CRCT1, CRK, CRNN, CRYAB, CRYBG1, CST6, CSTA, CTSG,
CUX1, CX3CR1, DCTN4, DEFB1, DHRS2, DIP2A, DKK1, DPYD, EFEMP1, EIF2S3, EIF4G1, EIF5, EIF5A, ELANE, ELAVL1, EMP2, ENC1, EREG, FABP4, FASN, FBN2, FGFBP1, FGFR3, FLNA, FRMD4A,
FRY, GDPD3, GJA1, GLTP, GOLGA8A, GPATCH8, GPRC5B, HDGFL3, HIP1, HMGCS1, HPGD, IDH2, IL1RN, IL36G, IMPA2, INAVA, INPP4B, IRAK1, IVL, JPT1, KCNJ15, KCNK1, KDM6A, KIF18B, KIF23,
KIF2C, KLF10, KLF7, KLK10, KLK11, KLK12, KLK13, KLK7, KLK8, KRT10, KRT13, KRT14, KRT16, KRT5, KRT6A, KRT6B, KYNU, LDLR, LMNB1, LONP2, LOX, LPAR6, LRRC37A3, LSS, LY6D,
LYPD3, LYPLA1, MALL, MAMLD1, MARCKS, MCL1, MDFIC, MKI67, MPO, MX2, MYH10, NBPF10, NFIB, NHERF1, NINJ1, NOTCH1, NOTCH2NLA, NOX4, NPDC1, NPIPB3, NR4A2, NREP, NXN, NYNRIN, OGT,
OXA1L, P2RY2, P3H2, PBX3, PDCD4, PEG10, PI3, PLAC8, PLK1, POGLUT2, PPP1R3C, PPP2R5E, PRKD1, PRPF4, PRTN3, PTBP3, PTGER4, PTGES3, PTX3, PXDN, PXMP2, PYCARD, QKI, RAB11FIP1, RGS20,
RHCG, RIPK4, RNASE2, RNASE3, RPL10, RPL39L, S100A12, S100A2, S100A7, S100A8, S100A9, SCEL, SCNN1B, SCUBE2, SDC1, SERPINB2, SERPINB3, SET, SFRP4, SLC38A1, SLPI, SNCAIP, SOX11, SPINK5, SPRR1A,
SPRR1B, SPRR2B, SPRR3, SRSF1, STAP2, STON1, SULF1, TFAP2C, TGFB2, TGM1, THBS1, TLR4, TM4SF1, TMOD3, TMPRSS11D, TMPRSS11E, TNFAIP2, TNFSF10, TNS3, TOP2A, TRAM1, TRIM16, TSPO, TTPAL, UGCG,
UQCRFS1, VAMP8, WWTR1, YIPF5, YWHAE, ZC3H12A, ZEB1, ZNF134, ZNF160, ZNF264, ZNF331, ZNF430, ZNF512B, ZNF544, ZNF551, ZNF586, ZNF587, ZNF652, ZNF665, ZNF721, ZNF91

Down-regulated or lower (246):
NPY, MSLN, ADAM9, PLEKHB1, GALNT3, GNAS, CYFIP2, MAPK13, TESC, CACNB2, DNAJC12, PROS1, SCPEP1, CXCL14, WFDC2, PLPP3, FAM131A, PTGDS, EPCAM, MAGEB2, GCC2, CPB1, CD3D, MOXD1, INSM1,
LDHB, NEFH, CNR1, CFB, C1R, GPNMB, GALNT7, HLA-DMB, ENPP2, PSMD2, GDF15, CXCL9, SNX10, PAK1, RAMP1, SH3BGRL, SOX9, FRZB, ACP5, AGTR1, CPM, UCP2, LGR5, FGL2, TMEM158,
ENPP4, FAIM2, BMP7, FMOD, PLOD2, PRKAR2B, CXCL13, PRUNE2, LGALS3, PAGE4, PIP5K1B, MAGEA3, IFI30, CCL21, MCOLN1, DENND2D, CR2, PSMA2, SLCO3A1, RRP8, LGALS3BP, PCOLCE2, SERPINA5, TDO2, SYBU,
LTF, CLU, CYP1B1, VCAM1, PDGFC, WIPF1, ROBO1, WIF1, EIF1AY, SERPINE2, TCEAL9, HTATIP2, DAAM1, SV2B, P2RX5, TGFBI, TGIF1, ENO2, SERPINA1, PCNA, KCNK3, TMEM176B, ADH1B, GEM, C2,
GUCY1A1, PPM1H, ADAMTS1, PLA2G7, ZNF226, PRAME, IDO1, SCG2, PLD3, PTPRN2, ACOT13, TSPAN13, EFHC2, CTSC, RPS4Y1, STAP1, P4HTM, LPXN, TCL1A, SPOCK2, DEGS1, MCAM, TFF1, WIPI1, IL20RA,
SORBS2, SQSTM1, LY75, MBOAT7, PER2, LEF1, SYNM, GALNT12, PLTP, SELENOP, TPPP3, RNF43, BAG2, MAP7, ITM2A, SERPINI1, SMTN, PCSK1, IFI27, CTSB, TNC, CHST2, LACTB2, CHRDL1, HEXB,
PLCB1, GALNT11, SAMSN1, DNALI1, SNAP23, CHN1, SDC2, PNKP, A2M, PCDH9, VEGFA, AZGP1, FAM3C, CCL13, CLIC4, OARD1, LCK, PBLD, GUCY1B1, TCIM, TIMP1, CST3, CCL18, C2CD5, CD163,
NME5, GPR37, TAP1, PRKACB, PARM1, DACH1, MMP12, CD2, MFHAS1, TIAM1, CTSA, CHN2, E2F2, EPHX2, COL15A1, KCNE4, HEXA, PCP4, HLA-DQA1, IL17RB, S100P, FUCA1, CD9, BMPR1A, GRIA2,
RGL1, IDH1, LY6E, MAP9, CYTIP, NPTN, CTNNA2, PECR, SLC44A4, CARTPT, C1S, CCL19, KDM5D, TMEM176A, CLGN, EPHA3, RETREG1, PAX5, AGR2, MICALL2, SELENBP1, MAF, MMP9, NEU1, IL33,
PLCH1, SERPING1, GADD45A, FTH1, SLC39A8, PDE8B, ETNK1, IGFBP1, EGR2, DRC9, TBXA2R, TSPAN8, SPINT2, BANK1, GPER1, RCAN2, RGS5, HNMT, CDH17, LUM, PTN

Set: Trichloroethylene
